tolfenamic acid
Homo sapiens, DSigDB

Evidence: expression signature from Connectivity Map microarrays

Up in MCF7 cells (1):
S100A8
